# Cell-essential genes in MOLM-13

Organism: Homo sapiens
Source: BioGRID ORCS
Library: Avana (CRISPRn, knockout, Cas9)
Format: Pool, negative selection
Genes scored: 17670
Analysis: CERES
Hit criterion: Score.2 (FDR) < 0.05
Study: Meyers RM (2017), PMID 29083409

To identify gene hits at an FDR < 0.05, ORCS estimated FDRs for the CERES Avana dataset using customized gold-standard positive and negative sets of genes. The custom positive set included genes essential in at least 90% of cell lines in both the CERES Avana dataset (PMID:29083409) and the 10 lines included in Bertomeu et al. (PMID:29038160). The custom negative set included genes essential in zero cell lines from one of the two datasets and in <=10% of the other dataset.

Hits (2062):
AIRIM, RAN, RPL23, RPL37, SS18L2, PSMB6, RPL4, MYC, RRM2, NCBP2, YRDC, WDR82, POLR2L, TBC1D3C, CDCA8, RPL12, PSMB3, LUC7L3, RPL11, GINS2, SNRPD1, WDR43, UTP4, CHAF1B, FARSB,
DBR1, EEF2, WEE1, BUB3, NIP7, CDK7, POLR3H, RPS11, SBDS, KIF11, MASTL, DPAGT1, TXNL4A, PSMD14, EIF2S1, RPS13, RPS6, RPS29, CPSF4, ESPL1, RPL27, RPL9, SRSF2, DDB1, PSMD7,
SNRNP200, SNRPF, RACK1, DDX56, SARS1, ZMAT2, RPS20, CCT3, PSMA1, FAU, CDC123, KPNB1, SNRPB, DNAJC9, POLE2, POP5, PSMA3, XPO1, TRMT112, PAFAH1B1, CDC27, DUT, RNPC3, VPS25, TFRC,
PHF5A, RFC2, PRPF19, UTP15, POLR2I, TINF2, CDAN1, PSMA6, LSM2, POLR2J, NELFB, PSMB4, SPC24, AFG2B, CDC45, TSR1, PDCD2, DNM2, ATP6V1F, DONSON, BUD31, RPP21, LRR1, ATP6V1G1, SNAPC5,
POLR3A, PSMC5, RPLP2, DTYMK, TBC1D3H, ATP6V1A, PCNA, RNGTT, MIS18A, NUDT21, CIAO3, CLTC, CENPW, ELOB, AARS1, SMU1, HEATR1, SRP14, WBP11, POLR2B, ATP6V0C, ANKLE2, RPL19, MCM7, COPG1,
MED30, CDC5L, POLR3K, POLD3, RPS8, COPB1, SF3B4, NCAPG, RPS15A, PSMA2, PRPF38B, RBM22, CCT4, CDK1, SCAP, RAD9A, RPL24, POLR1C, YARS1, PRELID1, SUPT6H, CTCF, CLNS1A, UBL5, SMC2,
FOXD4, COPA, RUVBL1, HNRNPK, MEN1, RRM1, NEDD1, RPL18, PPWD1, TAMM41, INTS3, COPS6, GEMIN5, ZNHIT2, PELP1, DHX37, MED8, RPL14, SYS1, RPL32, TOP2A, SNRPE, SNAPC1, RPLP0, POLR2D,
DTL, ALG2, NOP58, CDK6, RPL3, SF3A1, POLR2A, RPS9, ATP1A1, ZPR1, NOP9, TARS1, YARS2, LTO1, CDK9, ANAPC11, CHEK1, DDX55, H3C15, DDX49, INTS11, TRIAP1, PRPF8, VCP, TIMELESS,
DNAJC17, CDC16, RPS27A, MCM2, SOD1, NUP43, PGD, PSMD6, ORC6, EMC3, RBM8A, MAD2L2, CIAO1, HNRNPH1, RFC3, EIF1AD, GUK1, PWP2, NMT1, KARS1, DDX41, CDC20, NCAPD3, POLR2E, GPN2,
SEPHS2, CDC23, CHMP5, SRBD1, EXOSC8, PLK1, NOL10, MRTO4, WDR18, RPL7, RMP64, BIRC5, PRPF31, ADSL, MMS22L, RPL6, SEC61A1, NEDD8, ETF1, WDR74, TUBB, PDRG1, SFPQ, ELP5, MED1,
MARS1, RPS25, EIF3E, UTP20, TTC27, BRIX1, SNRNP25, FEN1, SAP18, SAP30BP, SMC3, ARMC7, PSMA7, EIF3CL, ARL2, RPL27A, NCBP1, PFDN2, DAD1, SF3B5, TNPO3, EIF4A1, MED11, SNU13, WDR75,
VPS41, TIMM10, SMARCB1, PRC1, RPL31, CFAP298, POLR2C, RPL17, RPP30, PPP4C, OSGEP, RPL5, ATP6V0B, CDC7, NFS1, ZNF830, RSL24D1, NDC80, UBE2N, RPS16, SAE1, PRPF38A, SRSF7, AP2S1, DHX33,
SNRPA1, TRRAP, SF1, RPL38, ATP6V1B2, RABGGTA, SEC13, SNRPD2, RPAIN, RPL10A, CNIH4, PSMA5, ATP2A2, FLT3, RPL18A, RPS19, DHX15, DCLRE1B, PRIM1, THOC7, HDAC3, HSPE1, RPS14, RNMT, XRCC6,
SF3B3, IMP4, CTPS1, PMPCB, PCBP1, GPN1, AK6, ANAPC4, DYNLRB1, HSPA9, FBL, ACTL6A, RPP40, COPB2, MAK16, SLU7, EIF6, PMF1, UFD1, MRPL21, DHDDS, CIAO2B, PRMT5, CNOT3, GTF2B,
URB1, GEMIN6, BMS1, RRP12, CHMP6, MYB, MED6, MCM5, IMP3, CDT1, NUP93, PSMD3, RPL23A, GINS1, RPS24, POLR1A, CCT2, PAK1IP1, MICOS10, TAF1C, GSPT1, IK, CRCP, EIF4A3, SSU72,
TUBGCP2, H2BC11, RPS3, PDCD11, METTL16, CENATAC, MARS2, WDR77, PSMD4, RPS28, ZBTB11, CSTF1, TXN, EIF4G2, YJU2, MIS18BP1, SUPT5H, WDR1, UBE2M, POLE, ARF1, INTS4, NACA, USP36, TAF6,
LSM8, BUB1B, NOC4L, DCTN5, ARCN1, NARS1, PAM16, HAUS1, NUP85, PABPN1, TOMM22, SDE2, NIFK, ACTR2, TRNT1, NOB1, NSF, RCC1, RPA2, UROD, CENPK, ISCU, NOP2, AURKB, RBBP5,
TPX2, XAB2, CINP, POLR2G, MED17, CPSF3, CHORDC1, INTS5, ELP1, MTREX, NOC3L, ILF2, RUVBL2, DYNC1I2, MNAT1, HARS1, CAPZB, TBCB, SMC4, HSPA5, SRFBP1, CYB5B, GPN3, EXOSC10, PSMA4,
PSMD1, RPL7A, SETDB1, NPLOC4, DDX47, NMD3, SRSF3, SNAPC3, TEN1, EIF5, RPL26, RPL13, WDR12, IARS2, TUBG1, EXOSC6, RAE1, GTPBP4, METTL3, HYOU1, RPL35, KIF23, CPSF1, RSL1D1, DMAP1,
WDR55, ZMAT5, UBTF, PPP1R8, GGPS1, GMPS, EIF3G, BUD23, HAUS5, GTF3A, RBM14, CARS1, PCBP2, PSMG3, TANGO6, SF3B1, SBNO1, XRN2, GET3, TYMS, PPA1, PGS1, PCF11, RPS17, ANAPC2,
CHERP, NOL6, SF3A2, PHF12, RAD51D, PUF60, DHX8, CCNH, NUP133, SNRPD3, ROMO1, PRMT1, EIF3D, RPA1, RFC5, PSMG2, PSMD2, TRAPPC1, ELP6, HIRA, CNOT1, LYRM4, IPO9, RABGGTB, U2AF2,
RACGAP1, EIF3I, PDS5A, PPP2CA, FCF1, SPC25, USP5, PHB1, PRPF6, NOP10, TRAPPC3, WNK1, IARS1, CCNA2, MVK, TMED7, GRPEL1, PSMC3, NUP88, EMC7, GTF2E1, EBNA1BP2, H2BC4, KRI1, DDX54,
DYNC1H1, TBCA, ATP1B3, VPS33A, COPS5, RPL8, EIF5A, NAA50, SPOUT1, NOL9, MCL1, DHPS, BRF2, TUT1, ERH, NUF2, LONP1, PSMG4, MTOR, NAE1, EIF3A, HARS2, SRSF11, UMPS, UQCRC2,
FDPS, MCM4, CYCS, SHQ1, VMA22, NOP16, COQ4, CENPN, PKMYT1, HINFP, NSMCE3, RPS18, RBM39, YKT6, SNRNP40, AHCY, NDUFB6, SMN2, ST20-MTHFS, TCP1, WDR7, DPH3, JAZF1, UTP3, MRPL49,
RPS23, ISY1, AP2M1, ANAPC5, BYSL, U2SURP, SYNCRIP, GARS1, NCAPH2, SNRNP27, WDHD1, WARS1, GTF2A2, SLC7A6OS, ARIH1, AURKA, SGF29, SCFD1, PAXBP1, COPZ1, NOP14, COPS3, AQP7, CDIPT, NUP205,
GRWD1, UBE2D3, EP400, PFDN6, SENP6, MRPS23, RBBP6, MBNL1, CHAF1A, POLR3B, TOP3A, PPP1R10, SON, RPS3A, MRPL33, PTPMT1, UBA3, SSRP1, CSTF3, SNRNP35, TRAIP, GAB2, PSMD13, NSMCE1, DARS1,
RBMXL1, DDX24, CHMP2A, ESF1, WDR3, RPL34, QARS1, RTCB, GNB1L, TRAPPC4, ACTR8, RBM19, LSM7, NAT10, FANCF, NRF1, ALG11, PPP2R1A, EXOSC4, SF3B2, ZEB2, DDX10, SNAPC2, RPAP1, PMPCA,
METTL14, STRAP, RIOK1, PSMG1, MRPL10, TADA1, CIAPIN1, CACTIN, CHCHD4, RIOK2, POLR1F, H2BC13, RPS7, SLC25A3, PLA2G10, UBE2I, RBBP4, TRAPPC8, LSM3, CHD4, RFT1, MED9, ANKRD49, DR1, ALDOA,
TFAP4, MTBP, INCENP, NCAPG2, TMA16, SPTSSA, COX17, H2AC20, RPA3, TARS2, UFM1, ZNF207, MSTO1, NAA15, TRA2B, CDC6, TARDBP, SRP72, IPO13, RANGAP1, SYF2, CTNNBL1, MED26, RPP14, NUS1,
SRSF1, EPRS1, INTS7, SNW1, THOC3, NXF1, MFAP1, CKAP5, CTDP1, KANSL3, RBM28, INTS1, POLR1E, CCND3, SCD, RPL37A, USP8, GTF2H1, PSMC2, KIN, NFYC, PPP6C, SEH1L, CYP2A13, COX7C,
RPLP1, MVD, SRP54, CTU2, HEMK2, SREBF1, RNPS1, MBTPS1, ACTR6, XRCC3, TUBGCP4, ILF3, POLD1, H2BC14, VARS1, RRS1, NVL, CHMP4B, HAUS3, GINS3, MRPL57, NUTF2, ZC3H18, COA7, BRF1,
PHB2, RPN1, PRELID3B, CMPK1, MRPL55, RBM48, LSG1, SRSF10, EIF3B, PET117, CUL1, DCTN3, SMG5, ZNHIT3, RPTOR, CSE1L, MRPS11, RCOR1, AFG2A, TBCD, CPSF2, UQCRH, RBM25, TTC4, FNTB,
UBA2, RPN2, TUBGCP5, TPR, VPS18, AHCTF1, CUL2, PTPN23, ATP5MF, MMS19, RNF4, NOTCH2NLA, ELL, CSNK2B, ATP5ME, EXOSC7, THAP1, TBL3, CAD, SEPSECS, COG3, NDUFS5, SDHB, NDUFB10, YEATS4,
SLC5A3, FTSJ3, MCM3AP, FAM25G, RBBP8, THOC1, MYBBP1A, NOP56, PABPC1, ENO1, SART1, EXOSC2, TICRR, SDHD, CLP1, CEBPZ, HNRNPU, UQCRC1, NLE1, IPO11, CCT8, ATF4, CBFB, TERF2, URM1,
ALG14, SEC61G, WDR5, RABIF, KMT2A, SLC39A7, PFN1, SLC7A5, TRPM7, PES1, PSME1, PSMB2, RPS6KA1, SURF6, TPI1, GGTLC2, ACTR10, H2BC6, SART3, SUPV3L1, NCAPD2, STAT5A, RPL36, TAF7, NAPA,
PPAN, INTS9, HNRNPC, MDN1, PSMD11, RHOA, KAT8, MRPL12, COASY, OIP5, PRPF3, U2AF1, HAUS6, CMTR1, SNF8, SRRT, TMEM258, ZMYND8, RAD51C, SNIP1, XPO5, SNRNP70, SRCAP, ANAPC15, GAPDH,
POLR1B, MCM6, COX5B, RAD21, CDC37, RPIA, KRR1, SETD1A, MRPS21, MDM2, ACTB, SMG1, GNL2, AGAP6, PWP1, CDCA5, ANKRD20A2P, RAD51, MRPL43, RRP15, EIF4G1, CHCHD1, EIF2B3, GTF2H4, POLR3C,
AQR, EIF3M, DHX36, POLR2F, EEF1A1, ELP3, DHODH, PPAT, UPF2, CEBPA, TPT1, RAB10, FDXR, DDOST, PTPA, GPX4, OTOP1, TADA3, CWC22, KTI12, TSPYL5, PKM, EFTUD2, SEM1, H2AC12,
DNAJC11, RPL28, SNRPC, SF3A3, ZNF559, SUPT16H, SNRPG, DCTN2, H2AC13, PIK3C3, CPSF6, GCN1, UQCRFS1, PTBP1, ALG1, LETM1, CRNKL1, DDX42, MRPL15, TEX10, PCYT1A, NAMPT, PAGR1, PAICS, ABCF1,
FBXO5, CFL1, TSC2, SDHC, ECD, HUS1, CENPA, URI1, LAMTOR2, MARCHF5, POLR3E, MRPL27, PSMC6, ZNHIT6, ACIN1, TAF8, MRPL32, EIF2B2, DRAP1, CTR9, DIS3, CCDC86, PDCD6, NPIPA1, RPL36AL,
BORA, GTF3C1, H2AZ1, SPCS2, POLR2K, TONSL, IFITM3, GMPPB, NDUFA6, TOMM20, MRPS24, HLA-C, TTI1, NRDE2, COPE, TAF10, RRN3, TP53RK, TXNL4B, DDX51, MED7, 729574, MPHOSPH10, EMC1, MED4,
SERBP1, USP7, MCMBP, XRCC2, MEF2D, SRRM1, POLD2, RPS12, MEF2C, NDUFA2, IFITM2, PPIL1, ISCA2, NRBP1, CHTF8, PLRG1, RPAP2, MOCS3, FIP1L1, WDR24, DDX27, MRPS6, CPOX, MYH9, STN1,
PAXIP1, CYC1, POLR2H, ZCRB1, MED19, FANCL, TELO2, EARS2, PI4KA, THG1L, MAT2A, RGPD6, RAB7A, LSM12, TERF1, CDC73, BANF1, TOPBP1, EIF3F, TTC1, MIS12, COX11, MED22, SLC25A26, DPH6,
POT1, ARPC4, RPL15, RBM17, DENR, NDUFB4, EMC6, ATP5F1B, NUP107, CCDC59, DDX59, IPO7, EXOC3, DCTN6, UBE2L3, SKIC8, HNRNPM, AP1G1, TSLIG3B, ZNF492, ZBTB35, KDM2A, BRIP1, CSNK1A1, TTF2,
DNAJA3, CENPH, RNASEH2C, GET1, VMA12, GPS1, KIF18A, EXOSC5, MAD2L1, LIAS, RPS27, GFER, MRPS22, SUPT4H1, EEF1G, DHFR, POP7, BCS1L, COPS8, MRPS16, RRP1, CCT5, ZNF676, SMARCE1, MRPL16,
POLR3F, LARS1, TMX2, NHP2, HAUS4, ORC1, MST1, H2AC6, UPF1, RPS2, DSN1, PTPN11, IRF2BP2, EIF2B4, UBAP1, MED18, TADA2B, GNL3, FANCG, VHL, MED25, NUBP2, RPS5, FAF2, MRPL28,
FARS2, ZNF574, MRPS14, H4C12, NDUFAF3, POLR1H, CEP43, NDUFS8, RPE, SDHA, DNAAF10, SRP68, MCM3, UTP18, MEPCE, NCKAP1L, PSMD12, TBCC, ECT2, NOL8, ENSA, ZC3H8, AFG3L2, MAU2, LAMTOR4,
ESS2, CDC42, EPN3, RPF2, PRPF40A, MED13L, EEF2KMT, CNOT9, KRABD5, PSMB5, MIOS, NSA2, NUBP1, BRK1, COG4, SYMPK, RAB5C, MED21, HSPA14, NAA25, RRP7A, SDHAF2, DPH5, TOP1, EXOSC1,
TAF5, THOC5, NDUFA8, TIPIN, DDX20, DDX23, DPH2, ERCC2, VPS13D, VPS29, TIMCC, BDP1, ALG1L1P, FAM86B1, ACD, MRPL53, NDOR1, GOT2, NDUFC2, PPA2, DDX6, BRD4, EWSR1, NDUFS2, EIF2B1,
UROS, PHAX, KANSL2, NCAPH, PPARGC1B, RFC4, COPS4, MRPL38, ZNF217, HYPK, NDUFS1, RFK, NUDCD3, ICE1, DICER1, MED24, STAT5B, DCPS, MLST8, SRRM2, RTF2, SRSF6, ATP5F1E, TOE1, POTEG,
GJA3, BUD13, CCT6A, SFSWAP, MYBL2, OR1E2, GLRX3, NDUFS3, GOLGA8K, CFD, EEFSEC, GET4, SNUPN, METTL1, PCID2, PPCDC, LSM6, HSPD1, OR4F4, YEATS2, NUDT4, GOLGA6L1, ABHD11, PPP2R3C, NOM1,
SMNDC1, ARF4, UTP11, CCAR1, PRPF4, ABCE1, ELP2, H3C13, RTF1, TFB2M, OGDH, ADSS2, CEP192, ALAD, TSEN54, NOL7, MRPL18, GBF1, HMGCS1, NELFA, TOMM40, COG8, ALYREF, KRTAP5-7, HGS,
NUP214, TFIP11, YBX1, MRPL41, NDC1, RPL17-C18orf32, PPIL2, YTHDC1, COX5A, PGAM1, NUDC, VMP1, TSG101, EMC4, SUGP1, IMPDH2, INTS12, POLA2, CPNE7, POLE3, AHCYL1, MED15, RBM15, PSMC1, SMC5,
SLC3A2, COX4I1, CTDNEP1, E4F1, DLG1, DLD, LRRC37A3, AKIRIN2, FARSA, PSMB7, HMBS, MRPS35, TIMM44, INTS6, GFM1, HAUS8, TAF6L, RARS2, ATP5F1D, HEATR3, RMI1, CEP131, NOP53, TICAM2, RPS15,
TFAM, NIPBL, COX15, FECH, ATP5F1C, RAD17, BANP, MRPS5, ARID2, NOPCHAP1, ELAC2, EXOSC3, CCDC174, GTF3C6, MRPL39, PYROXD1, GINS4, ZNF253, BARD1, STX5, NFYB, RTEL1, NUP155, ATL2, ISG20L2,
RBAK-RBAKDN, BOLA2, ATR, GOLGA6A, RNF40, INS, PREB, ZNG1B, TMED2, CRLS1, USP37, ATP6V1E1, FANCA, LINC03124, SKP2, POLR3D, MTPAP, SP1, ACLY, MED10, TLN1, NDUFB3, SACM1L, UQCR10, SPRTN,
HAMP, H2AC4, COQ7, USP17L5, ZFC3H1, PPM1D, TPRKB, POLG2, PEDS1-UBE2V1, ARFRP1, MRPS34, RPF1, ATP6V1D, MRPS10, RCC1L, SARNP, SPCS3, DOHH, SIK3, SEC61B, DNTTIP2, COA6, FPGS, ORC5, LRPPRC,
MRPS31, METAP2, PRAMEF6, TRAPPC11, ZNF816-ZNF321P, MRPL45, ANAPC1, DNAJC8, PPP1CB, STRN, H3-3A, PMVK, ZFP36L2, TIMM23, MRPL4, TAF5L, NDUFB8, GTF3C5, BRPF1, GEMIN4, TBC1D3B, FAAP100, ATIC, AAMP, ATP6V0E1,
VPS37B, GART, SASS6, PNKP, OR4F21, GFI1, SOD2, HNRNPA2B1, RTRAF, DDX18, RSRC2, UTP25, GTF2H2C, SGO1, NOL12, GTF3C4, TGS1, SPDYE1, HJURP, CBLL1, CITED2, PNN, UBE2T, ANAPC13, SNAPC4,
TCOF1, PDAP1, HMGA1, CDK11A, ARPC3, RAD1, PSTK, UQCRQ, MON2, BAP1, SDC1, KAT5, INTS2, LARS2, EIF2B5, UBXN4, SMARCA5, PPP4R2, TAF1B, GFPT1, DDX21, UTP23, OR5K2, BPTF, DYNLL1,
MRPS12, CHMP3, CWF19L2, NSL1, ZNF468, CAMLG, SPI1, RUMY2, NMNAT1, COQ2, CNOT2, NAA35, PTCD3, TWNK, PI4KB, DOLK, CCNK, NPAT, WDR70, ZNG1C, CERS2, MED28, TSFM, GLE1, ACO2,
ELOVL1, RARS1, SINHCAF, H2AC14, NOLC1, COG2, MRPS9, MTRNR2L8, SUPT20H, H2AX, ERCC4, TAF1D, ARGLU1, MRPS27, MRGBP, VPS45, MAGOH, TTI2, MYO1H, PIK3R4, AFF3, HNRNPL, MRPL35, THAP11, CRIPTO,
DENND4A, SNAP23, KLC2, SRPRB, DLST, NBPF3, MEIS1, PRDM10, EIF4E, PPY, MRPL40, PPIL4, PELO, LTV1, MRPS7, FASTKD5, UBE2G2, HSPE1-MOB4, SETD2, DDX52, GTF3C2, TRMT5, COX19, NUCB1, FMC1-LUC7L2,
GTF2A1, PNPT1, JMJD6, KNL1, MED29, BUB1, MARCHF6, RPSA, CENPT, RNASEH2A, GTF2E2, CHTF18, VARS2, PLK4, GAK, EIF3H, PYM1, NDUFAB1, ANLN, PTAR1, RNF8, VPS51, RPS21, NDUFC1, NUP62,
EXOC4, TIPRL, SLC35B1, RNF20, SYVN1, HMGCR, SRPRA, H2AC8, SKA3, TSEN2, MEAF6, NUP98, MTF1, LIPT1, CCDC137, COG1, OR2T3, RAB6A, PRORP, OR1J1, KRTAP4-2, PPIE, NUCLEOLIN, NPEPPS, DPH1,
DAZAP1, CBX1, H2BC15, CDK2, TMX1, SMARCC1, EIF2AK4, CDK13, NSMCE4A, NKAPD1, PRRC2A, EFL1, CHTOP, LSM4, UBE2J2, PSG8, ZNHIT1, ARHGAP45, IFT70A, PSIP1, MTG2, EIF5B, LTB4R2, MRE11, CAP1,
IREB2, BTAF1, TUBGCP3, REV3L, AATF, MRPS25, BRCA1, CCNL1, SKA1, NBPF11, PARN, WDR46, UQCRB, CADM4, GLRX5, YJU2B, PTMA, MRPL34, PSMD8, RAC3, ZNF687, OR7D4, NFATC2IP, SEC16A, ANKRD36,
CTDSPL2, SARS2, MRPS18B, YAE1, LCE1C, RBSN, HSD17B12, INTS14, TIPARP, NDUFB2, USP1, DDX11, CFDP1, WAC, DDX1, RAB11A, LSM11, CWC27, IPPK, CYP4F11, GMNN, E2F6, C9orf78, ZNF284, SUPT7L,
CDCA3, PDPK1, SREK1, EP300, SAMM50, NHLRC2, SEC63, NDUFB9, C19orf53, ARGFX, SPDL1, EIF4B, UFL1, QRSL1, WSB1, ZNF407, SH3GL1, NASP, TREML2, ZNF317, PSMF1, ZNF763, MBD2, NBEAL1, OSTC,
NAF1, ZNF506, PSD4, GLMN, WDR25, MRPL23, LIG3, YME1L1, VIRMA, MRPL36, PDE4DIP, STIL, GOSR2, SMC6, RREB1, BLTP2, RPAP3, SKP1, PSMC4, KDM8, ZWINT, ZBTB17, TRMT10C, TMED8, PRR22,
PPP1R7, DIMT1, MAD2L1BP, SET, ORC4, OR4N2, GNG5, PNO1, PTTG1, NUP160, MRPL17, CAB39, LPA, CHCHD3, CHRAC1, AARS2, ADAT2, TRIP13, MRPL9, EXOC8, KRTAP5-9, DPF2, CNOT11, EXOSC9, MTA2,
YY1, FANCC, NOL11, MTCH2, MRPL2, SDAD1, PLAGL2, NDUFAF7, SPATA31A6, WDR48, BRMS1, MSRB1, TUBA1C, INTS15, QRICH1, WDR33, SSBP1, BOP1, SUGT1, STEAP3, CCDC144A, ERCC3, CDC40, HNRNPR, WTAP,
AURKAIP1, SIN3A, VEZT, DPY30, NDUFA10, TMEM208, NBPF15, PAPOLA, H2AC18, PPP1CA, RMI2, OR1D2, TUBGCP6, LRP8, HSCB, KAT7, PRPF39, DOLPP1, TRAPPC5, GALP, CENPC, MRPL3, DDX19A, COQ5, GTF2F2,
TACC3, DXO, ATRIP, GRB2, CFLAR, SMG6, VPS72, DIDO1, PPIA, STK11, RHOF, OR7A17, DYRK1A, PPP1R2, BRCA2, LSM10, CENPE, OR2T29, LAMTOR3, LCMT1, ATP5F1A, PA2G4, MRPL24, EIF3L, H2BC3,
JMJD1C, URB2, NDUFB7, RHOQ, BORCS8, CENPP, MED20, CFAP20, RBM5, EIF5AL1, PDCD6IP, PRAMEF5, ZCCHC9, MRPL54, ZC3H11A, IYD, SRP19, DHX9, FGF10, CRKL, ATP5MG, CNEP1R1, CYFIP1, KPNA6, MRPL14,
TTC14, CCDC9, ZNF692, ZFP1, SULT1E1, GAR1, FNTA, ZFP69B, PSPC1, OLFML3, STIMATE-MUSTN1, PPRC1, MRTFA, VPS28, TMSB10, RRP9, POGZ, CSDE1, ZNF442, FXN, LEO1, ODR4, RNF168, STX18, KATNB1,
IRF8, JADE2, CCNB1, GRAMD1A, MRPL46, TGFBRAP1, H3-3B, COXFA4, ICE2, TMEM127, HERC2, RPP38, NPIPB6, DPY19L2, NPIPA5, TIMM13, CYS1, TSEN34, NPIPB5, PPIH, DDX46, HOXD13, ZNG1E, IWS1, TTK,
NDUFV2, NOC2L, LLPH, CARM1, MAML1, HMGN2, FBXW11, COX10, STT3B, BAZ1B, USP10, CCND1, RCL1, CLK2, GOLGA6L10, TUBB8, SCO1, FZR1, LST1, ZNF622, GATAD2A, RPUSD3, DPPA5, OR8D1, PDCL,
KXD1, TADA2A, GGT1, CCT7, XRCC5, UNC45A, TAF3, KIF14, NUP153, WASHC3, ATP5PF, XRCC4, FANCI, LRRC37B, DEK, ZNF236, TNNT2, CHMP1A, ARMH3, ZSWIM8, ABCB10, GSTT2B, VCPIP1, CXXC1, DHX16,
H2BC17, RNF139, ZNF155, DDX17, FOXRED1, GALE, PALM2AKAP2, EIF3J, BCL2, ALAS1, AGAP5, TRNAU1AP, COX18, SLC35G6, STON1-GTF2A1L, CNOT4, FBXO7, OR11H1, VPS37A, DNLZ, H2BC5, MDM4, COA5, DCTN4, SMARCD2,
MAX, KRTAP10-9, WBP1, PLEKHG3, E2F3, PDCD5, POLG, SLC52A2, CTC1, DAP3, MTERF4, CS, RHEB, NDUFA11, TPP2, LENG8, ZFP64, GTF2H3, TMEM240, TRIR, NDUFAF8, UQCC1, MFN2, C3orf38, RICTOR,
LRWD1, NELFCD, FBXO11, ZDHHC17, SMAGP, FSAF1, DEFB4A, UBA5, FAM32A, OR2M3, TBCE, SIGLEC14, POU5F1B, BCLAF1, COG7, USPL1, RBM34, PLGLB2, RPRD1B, HMGB1, CHCHD2, TAF2, TESK1, CLDND1, H2BC10,
NAA20, AAAS, MRPL48, ZNF14, HOXA13, IRS2, FNBP4, UBE2S, RBM33, MPND, WDR4, DACH1

Cells: MOLM-13 (Acute Myeloid Leukemia Cell Line)
Setup: Timecourse, 21 Days
Phenotype: cell proliferation
